Organism: Homo sapiens
Source: Harmonizome dataset Tahoe Therapeutics Tahoe 100M Perturbation Atlas
Set type: drug perturbation
Association: gene-drug perturbation associations by differential expression of gene following drug perturbation
Measurement: gene expression by RNA-seq

Increased expression (100):
- PODXL (podocalyxin like)
- TRIO (trio Rho guanine nucleotide exchange factor)
- KCNMA1 (potassium calcium-activated channel subfamily M alpha 1)
- ABCA1 (ATP binding cassette subfamily A member 1)
- BHLHE40 (basic helix-loop-helix family member e40)
- NDRG1 (N-myc downstream regulated 1)
- MYH9 (myosin heavy chain 9)
- VEGFA (vascular endothelial growth factor A)
- TNIP1 (TNFAIP3 interacting protein 1)
- NAV2 (neuron navigator 2)
- FLNB (filamin B)
- P4HB (prolyl 4-hydroxylase subunit beta)
- SLC39A11 (solute carrier family 39 member 11)
- B2M (beta-2-microglobulin)
- CDH13 (cadherin 13)
- FLNA (filamin A)
- NCOR2 (nuclear receptor corepressor 2)
- IGFN1 (immunoglobulin like and fibronectin type III domain containing 1)
- ZFP36L1 (ZFP36 like 1 zinc finger CCCH-type)
- PLEC (plectin)
- ANKRD11 (ankyrin repeat domain 11)
- SQSTM1 (sequestosome 1)
- EEF2 (eukaryotic translation elongation factor 2)
- ZMIZ1 (zinc finger MIZ-type containing 1)
- IGFBP3 (insulin like growth factor binding protein 3)
- SEPTIN9 (septin 9)
- HIVEP2 (HIVEP zinc finger 2)
- ARHGEF10 (Rho guanine nucleotide exchange factor 10)
- CALR (calreticulin)
- LMNA (lamin A/C)
- HDAC9 (histone deacetylase 9)
- SERPINE1 (serpin family E member 1)
- LENG8 (leukocyte receptor cluster member 8)
- MAP4K4 (mitogen-activated protein kinase kinase kinase kinase 4)
- SPTBN1 (spectrin beta, non-erythrocytic 1)
- SFTPA2 (surfactant protein A2)
- C1D (C1D nuclear receptor corepressor)
- CSTB (cystatin B)
- AUTS2 (activator of transcription and developmental regulator AUTS2)
- SPARC (secreted protein acidic and cysteine rich)
- PALM2AKAP2 (PALM2 and AKAP2 fusion)
- LOXL2 (lysyl oxidase like 2)
- FOSL1 (FOS like 1, AP-1 transcription factor subunit)
- MSI2 (musashi RNA binding protein 2)
- GOLGA4 (golgin A4)
- ADAMTS6 (ADAM metallopeptidase with thrombospondin type 1 motif 6)
- MSN (moesin)
- HUWE1 (HECT, UBA and WWE domain containing E3 ubiquitin protein ligase 1)
- S100A10 (S100 calcium binding protein A10)
- PPDPF (pancreatic progenitor cell differentiation and proliferation factor)
- CCL5 (C-C motif chemokine ligand 5)
- ITPR3 (inositol 1,4,5-trisphosphate receptor type 3)
- HELZ (helicase with zinc finger)
- PABPC1 (poly(A) binding protein cytoplasmic 1)
- FMNL2 (formin like 2)
- MACF1 (microtubule actin crosslinking factor 1)
- DBN1 (drebrin 1)
- WDFY1 (WD repeat and FYVE domain containing 1)
- KLF7 (KLF transcription factor 7)
- L1CAM (L1 cell adhesion molecule)
- COPA (coat protein complex I subunit alpha)
- FAM107B (family with sequence similarity 107 member B)
- DDIT4 (DNA damage inducible transcript 4)
- MED15 (mediator complex subunit 15)
- WTAP (WT1 associated protein)
- SLC25A37 (solute carrier family 25 member 37)
- BNIP3L (BCL2 interacting protein 3 like)
- AHNAK2 (AHNAK nucleoprotein 2)
- ITGA5 (integrin subunit alpha 5)
- PDXK (pyridoxal kinase)
- MINK1 (misshapen like kinase 1)
- TRAM2 (translocation associated membrane protein 2)
- RND3 (Rho family GTPase 3)
- GOLGA2 (golgin A2)
- CD109 (CD109 molecule)
- DPYSL2 (dihydropyrimidinase like 2)
- CLIP2 (CAP-Gly domain containing linker protein 2)
- WSB1 (WD repeat and SOCS box containing 1)
- PIEZO1 (piezo type mechanosensitive ion channel component 1 (Er blood group))
- COL5A1 (collagen type V alpha 1 chain)
- AKT3 (AKT serine/threonine kinase 3)
- INSIG1 (insulin induced gene 1)
- BACE2 (beta-secretase 2)
- BCAR1 (BCAR1 scaffold protein, Cas family member)
- NUMA1 (nuclear mitotic apparatus protein 1)
- MIDEAS (mitotic deacetylase associated SANT domain protein)
- SLCO4A1 (solute carrier organic anion transporter family member 4A1)
- SH3BP2 (SH3 domain binding protein 2)
- HNRNPH1 (heterogeneous nuclear ribonucleoprotein H1)
- ARRDC3 (arrestin domain containing 3)
- CTBP2 (C-terminal binding protein 2)
- COL18A1 (collagen type XVIII alpha 1 chain)
- HNRNPA1 (heterogeneous nuclear ribonucleoprotein A1)
- RFX2 (regulatory factor X2)
- SETD5 (SET domain containing 5)
- SF3B1 (splicing factor 3b subunit 1)
- GRB10 (growth factor receptor bound protein 10)
- ANXA6 (annexin A6)
- SEPTIN2 (septin 2)
- PRKAG2 (protein kinase AMP-activated non-catalytic subunit gamma 2)

Decreased expression (100):
- HSPA5 (heat shock protein family A (Hsp70) member 5)
- LOX (lysyl oxidase)
- COL3A1 (collagen type III alpha 1 chain)
- UBC (ubiquitin C)
- DCBLD2 (discoidin, CUB and LCCL domain containing 2)
- VIM (vimentin)
- AHNAK (AHNAK nucleoprotein)
- GAPDH (glyceraldehyde-3-phosphate dehydrogenase)
- COL1A2 (collagen type I alpha 2 chain)
- FBN1 (fibrillin 1)
- COL5A2 (collagen type V alpha 2 chain)
- GLIS3 (GLIS family zinc finger 3)
- MAP1B (microtubule associated protein 1B)
- STAT1 (signal transducer and activator of transcription 1)
- PARP14 (poly(ADP-ribose) polymerase family member 14)
- RAI14 (retinoic acid induced 14)
- HSP90AB1 (heat shock protein 90 alpha family class B member 1)
- SCD (stearoyl-CoA desaturase)
- TFPI (tissue factor pathway inhibitor)
- SLC38A1 (solute carrier family 38 member 1)
- ZBTB20 (zinc finger and BTB domain containing 20)
- CTNNA1 (catenin alpha 1)
- LDHA (lactate dehydrogenase A)
- MEIS2 (Meis homeobox 2)
- ARL6IP1 (ARL6 interacting reticulophagy regulator 1)
- MX2 (MX dynamin like GTPase 2)
- RSAD2 (radical S-adenosyl methionine domain containing 2)
- THBS2 (thrombospondin 2)
- ATP1B1 (ATPase Na+/K+ transporting subunit beta 1)
- SAMD9 (sterile alpha motif domain containing 9)
- EIF2AK2 (eukaryotic translation initiation factor 2 alpha kinase 2)
- ERRFI1 (ERBB receptor feedback inhibitor 1)
- VCL (vinculin)
- PLOD2 (procollagen-lysine,2-oxoglutarate 5-dioxygenase 2)
- CDK6 (cyclin dependent kinase 6)
- SMC4 (structural maintenance of chromosomes 4)
- NAP1L1 (nucleosome assembly protein 1 like 1)
- PPFIBP1 (PPFIB scaffold protein 1)
- VMP1 (vacuole membrane protein 1)
- NPR2 (natriuretic peptide receptor 2)
- ENO1 (enolase 1)
- IFI16 (interferon gamma inducible protein 16)
- RTN4 (reticulon 4)
- NUCKS1 (nuclear casein kinase and cyclin dependent kinase substrate 1)
- RPS27A (ribosomal protein S27a)
- DDX60L (DExD/H-box 60 like)
- RIGI (RNA sensor RIG-I)
- PDE4D (phosphodiesterase 4D)
- EHBP1 (EH domain binding protein 1)
- TXNIP (thioredoxin interacting protein)
- GLG1 (golgi glycoprotein 1)
- TOP2A (DNA topoisomerase II alpha)
- RBM25 (RNA binding motif protein 25)
- MBNL1 (muscleblind like splicing regulator 1)
- CD44 (CD44 molecule (IN blood group))
- TM9SF3 (transmembrane 9 superfamily member 3)
- ARB2A (ARB2 cotranscriptional regulator A)
- PTPN14 (protein tyrosine phosphatase non-receptor type 14)
- SAMD9L (sterile alpha motif domain containing 9 like)
- NSD3 (nuclear receptor binding SET domain protein 3)
- NHS (NHS actin remodeling regulator)
- WWTR1 (WW domain containing transcription regulator 1)
- PHLDA1 (pleckstrin homology like domain family A member 1)
- OAS3 (2'-5'-oligoadenylate synthetase 3)
- EXT1 (exostosin glycosyltransferase 1)
- BRIP1 (BRCA1 interacting DNA helicase 1)
- IFITM1 (interferon induced transmembrane protein 1)
- SP100 (SP100 nuclear body protein)
- DIAPH3 (diaphanous related formin 3)
- PITPNC1 (phosphatidylinositol transfer protein cytoplasmic 1)
- DKK1 (dickkopf Wnt signaling pathway inhibitor 1)
- MBD5 (methyl-CpG binding domain protein 5)
- HLA-E (major histocompatibility complex, class I, E)
- DPYSL3 (dihydropyrimidinase like 3)
- OSMR (oncostatin M receptor)
- SPDYA (speedy/RINGO cell cycle regulator family member A)
- ARPC5 (actin related protein 2/3 complex subunit 5)
- SMYD3 (SET and MYND domain containing 3)
- PAFAH1B1 (platelet activating factor acetylhydrolase 1b regulatory subunit 1)
- ASH1L (ASH1 like histone lysine methyltransferase)
- SCLT1 (sodium channel and clathrin linker 1)
- KIFAP3 (kinesin associated protein 3)
- CDC50A (cell division cycle 50 P4-ATPase accessory subunit A)
- IFIT3 (interferon induced protein with tetratricopeptide repeats 3)
- CALM1 (calmodulin 1)
- HS3ST3A1 (heparan sulfate-glucosamine 3-sulfotransferase 3A1)
- POTEF (POTE ankyrin domain family member F)
- PLSCR1 (phospholipid scramblase 1)
- DHRSX (dehydrogenase/reductase X-linked)
- TRPC1 (transient receptor potential cation channel subfamily C member 1)
- CENPF (centromere protein F)
- MT2A (metallothionein 2A)
- ASPM (assembly factor for spindle microtubules)
- SERPINB6 (serpin family B member 6)
- PRELID2 (PRELI domain containing 2)
- SMCHD1 (structural maintenance of chromosomes flexible hinge domain containing 1)
- RSRC1 (arginine and serine rich coiled-coil 1)
- RIPK1 (receptor interacting serine/threonine kinase 1)
- CALM2 (calmodulin 2)
- RRM2 (ribonucleotide reductase regulatory subunit M2)

Gene list: Cyclosporin A_A-172
Cyclosporin A perturbation in A-172 cell line (Tahoe Therapeutics)
